Organism: Homo sapiens
Source: Harmonizome dataset CMAP Signatures of Differentially Expressed Genes for Small Molecules
Set type: small molecule perturbation
Association: gene-small molecule associations by differential expression of gene following small molecule perturbation
Measurement: gene expression by microarray

Increased expression (99):
P3H4, MET, MAPKAPK2, ERI3, SETX, SLC19A1, TMEM267, PKIG, HDAC4, IL33, BUB1, DHX9, KRT10, PIN1, AHI1, CASK, ATP6V1C1, TMED2, DMAC2, POTEKP, BCL2L1, ABCA1, POLR2E, RPS6KB1, NAPA,
ADISSP, SMCHD1, TTC33, BCKDHB, ITPR1, RANGAP1, DIP2C, ITGB4, ADK, DCAF13, HSF2, ITM2B, ATG2A, CLIP1, ANAPC5, KLC2, YTHDC2, DST, BRCA2, SLC25A44, ARFRP1, MAPKAPK3, MLLT10, RUFY3, ANKRD12,
NFIC, CITED2, PEX19, OCEL1, NR2F2, XRCC4, NEFL, RPS10P5, NNMT, MAP3K2, TMEM97, RELA, MAP4, TRRAP, ARPP19, GLUL, FABP4, TMEM38B, UBE2D1, ANKFY1, PLEC, DNAH3, FZD3, RAC2, BLZF1,
STIP1, PHLDA1, FNTB, TULP3, PTHLH, CWF19L1, HAUS6, IL17RC, PLSCR1, BRAP, SPAST, QTRT2, FSCN1, NEK1, RECQL5, SF3B1, CEP43, MDC1, ISCA1, KCTD12, TMPO, NDUFAF7, CEP104, RAD1

Decreased expression (100):
- SNIP1 (Smad nuclear interacting protein 1)
- ANAPC2 (anaphase promoting complex subunit 2)
- AP1S1 (adaptor related protein complex 1 subunit sigma 1)
- MDFI (MyoD family inhibitor)
- KLHL26 (kelch like family member 26)
- PELP1 (proline, glutamate and leucine rich protein 1)
- IFIT2 (interferon induced protein with tetratricopeptide repeats 2)
- LMBR1L (limb development membrane protein 1 like)
- MCMBP (minichromosome maintenance complex binding protein)
- AXIN1 (axin 1)
- F3 (coagulation factor III, tissue factor)
- TXNL4B (thioredoxin like 4B)
- TAF15 (TATA-box binding protein associated factor 15)
- NINJ1 (ninjurin 1)
- NPM3 (nucleophosmin/nucleoplasmin 3)
- ATP8B2 (ATPase phospholipid transporting 8B2)
- ZNF350 (zinc finger protein 350)
- MOSPD3 (motile sperm domain containing 3)
- FIG4 (FIG4 phosphoinositide 5-phosphatase)
- PDLIM2 (PDZ and LIM domain 2)
- PGCKA1 (PDCD10 and GCKIII kinases associated 1)
- PPP3R1 (protein phosphatase 3 regulatory subunit B, alpha)
- ZMAT5 (zinc finger matrin-type 5)
- DCAF4 (DDB1 and CUL4 associated factor 4)
- TNKS2 (tankyrase 2)
- SDC3 (syndecan 3)
- ASAP1-IT1 (ASAP1 intronic transcript 1)
- BLOC1S1 (biogenesis of lysosomal organelles complex 1 subunit 1)
- ZNF85 (zinc finger protein 85)
- AEN (apoptosis enhancing nuclease)
- HIRA (histone cell cycle regulator)
- TAOK1 (TAO kinase 1)
- ERO1A (endoplasmic reticulum oxidoreductase 1 alpha)
- MXRA8 (matrix remodeling associated 8)
- FAAP24 (FA core complex associated protein 24)
- RAB11FIP1 (RAB11 family interacting protein 1)
- HMOX1 (heme oxygenase 1)
- TYW2 (tRNA wybutosine-synthesizing protein 2)
- ZNF136 (zinc finger protein 136)
- BAX (BCL2 associated X, apoptosis regulator)
- TRIM21 (tripartite motif containing 21)
- ACTR3B (actin related protein 3B)
- LMNB1 (lamin B1)
- PPIP5K1 (diphosphoinositol pentakisphosphate kinase 1)
- NHERF1 (NHERF family PDZ scaffold protein 1)
- KCTD7 (potassium channel tetramerization domain containing 7)
- EPB41L2 (erythrocyte membrane protein band 4.1 like 2)
- RNF19A (ring finger protein 19A, RBR E3 ubiquitin protein ligase)
- VEGFB (vascular endothelial growth factor B)
- VEZT (vezatin, adherens junctions transmembrane protein)
- DUSP9 (dual specificity phosphatase 9)
- FBXO46 (F-box protein 46)
- ARID3B (AT-rich interaction domain 3B)
- MFSD11 (major facilitator superfamily domain containing 11)
- PLD3 (phospholipase D family member 3)
- DNAJC7 (DnaJ heat shock protein family (Hsp40) member C7)
- CUTC (cutC copper transporter)
- TIMM10B (translocase of inner mitochondrial membrane 10B)
- MITF (melanocyte inducing transcription factor)
- LRRC37A3 (leucine rich repeat containing 37 member A3)
- PEX26 (peroxisomal biogenesis factor 26)
- FAM222B (family with sequence similarity 222 member B)
- EMSY (EMSY transcriptional repressor, BRCA2 interacting)
- APH1A (aph-1A gamma-secretase subunit)
- LSM14B (LSM family member 14B)
- DIP2A (DIP2 acetate--CoA ligase A)
- POLR3D (RNA polymerase III subunit D)
- SYNE2 (spectrin repeat containing nuclear envelope protein 2)
- INF2 (inverted formin 2)
- RFTN1 (raftlin, lipid raft linker 1)
- PRR15L (proline rich 15 like)
- COG7 (component of oligomeric golgi complex 7)
- ZFYVE16 (zinc finger FYVE-type containing 16)
- KPTN (kaptin, actin binding protein)
- ERCC6 (ERCC excision repair 6, chromatin remodeling factor)
- SUZ12P1 (SUZ12 pseudogene 1)
- H1-0 (H1.0 linker histone)
- NR2C2 (nuclear receptor subfamily 2 group C member 2)
- PFDN6 (prefoldin subunit 6)
- ARHGEF10L (Rho guanine nucleotide exchange factor 10 like)
- TSPYL2 (TSPY like 2)
- STK16 (serine/threonine kinase 16)
- EYA4 (EYA transcriptional coactivator and phosphatase 4)
- TICAM1 (TIR domain containing adaptor molecule 1)
- MANBA (mannosidase beta)
- ABCA7 (ATP binding cassette subfamily A member 7)
- CARD8 (caspase recruitment domain family member 8)
- RSPH14 (radial spoke head 14 homolog)
- ZC3H3 (zinc finger CCCH-type containing 3)
- LIF (LIF interleukin 6 family cytokine)
- KIFC1 (kinesin family member C1)
- MGRN1 (mahogunin ring finger 1)
- PTPN9 (protein tyrosine phosphatase non-receptor type 9)
- NECAB3 (N-terminal EF-hand calcium binding protein 3)
- CHKB (choline kinase beta)
- TEDC2 (tubulin epsilon and delta complex 2)
- SNORA21 (small nucleolar RNA, H/ACA box 21)
- HPS6 (HPS6 biogenesis of lysosomal organelles complex 2 subunit 3)
- STARD13 (StAR related lipid transfer domain containing 13)
- NTSR1 (neurotensin receptor 1)

Set: 0316684-0000-7098
